Organism: Homo sapiens
Source: Enrichr library Drug Perturbations from GEO
Set type: genes differentially expressed after treatment with a drug or compound
Resource: http://www.ncbi.nlm.nih.gov/geo/

Up-regulated or higher (263):
PSMB3, BOLA2, ID2, CTSB, NMB, RPL9, RPL36A, CHCHD2, HSP90AA1, ISCU, NXT2, LXN, ATP5MF, UGP2, CSTB, EIF3F, UFD1, SRGN, CMTM6, LRIF1, IER3, VAMP7, IRAK1, RPL37, XAGE1B,
RPS7, UBC, CCNG1, EIF3E, SNRPG, SFN, EMC7, FKBP1B, PTMAP5, RPL8, SLC30A1, SLC25A5, LGALS3, CEP55, KRT81, NOP10, SPANXB1, SLC25A3, AKAP12, TUBA1C, XRCC6, JPT1, UFC1, COX7A2, SPANXC,
HSPA8, SYNM, HSPH1, TMBIM6, LITAF, UCP2, VAPA, PSMD8, RPL30, RCOR1, KRT8, POLR2B, TOMM7, RHOF, GABARAPL2, PPIA, ACTN4, RPL32, IARS2, TAX1BP3, TRIP12, MYL12B, PLAC8, CHP1, PLIN3,
COX5A, PSMC2, GPX2, EIF4A3, DAZL, RPSA, RPS27A, CCND3, CDK2AP1, FDXR, SUMO3, VDAC2, APOC1, SMNDC1, TIGAR, PSMB4, RPL6, TXNRD1, PPM1D, ATP1B3, TES, COX6A1, HLA-A, PABPC1, RPS23,
RPL13A, MKNK2, GNAS, SOD1, CSTF3, TOB1, CCNB1, CNP, UQCRQ, BLVRB, S100A11, KRT18, F2RL1, IER5, ANXA2, FHL2, RPLP0P6, MRPL18, TRIAP1, MEA1, OPN3, MAPK6, PARK7, COPB2, MAGEA9B,
SNRPB2, LDHA, FTL, LIMA1, PSMA3, DKK1, RPL23A, RPS19, BZW2, RPL24, PTP4A1, PFKP, SEC13, EIF3H, CKS2, GABARAP, SNF8, VBP1, RPS2, AVPI1, MAGEA6, IMPA2, RLIM, UQCRFS1, UPK1B,
TMEM41B, RPL7A, RPL27A, ATP5PD, EPCAM, S100P, PSMB1, NDUFAB1, MDH1, RPL41, SEC31A, JUP, BCAP31, ERH, DDB2, ARPC1B, ENO3, RAB5C, ACTG1, S100A2, RAB1A, COX5B, PSMA6, MAGEA12, CDKN1A,
SPARC, COX6B1, RPS25, MXRA7, TRIB1, TRMT5, CEBPB, IMPDH2, RHEB, CACYBP, ATP5MC3, ENY2, MAGEA3, CLIC3, RPL12, TYMS, TSG101, RPS17, RPLP2, TUBB6, ID3, RAP1B, ODC1, RPS18, PCNA,
BAG3, MYL12A, RPS3A, EEF2, PRDX1, CYB5B, LRPPRC, CCT4, TIMP1, POMP, TUBA1B, RHOB, EEF1D, NPTN, HUWE1, PSMD7, TXNL1, CBX3, ALDH3A1, PSMA4, PRKAR1A, RRAGA, CDC25B, RPS24, DYNLL1,
NME1, DSP, HSPE1, RAB5IF, CCT5, UBB, RPS15, MAGEA4, SNRPD2, FDX1, VAMP8, KCMF1, RPLP0, MRPL42, PABPC3, GLDC, SEM1, HMGN3, ALDOA, GPRC5A, RPLP1, UBA52, IGFBP6, YWHAE, DDX47,
PAPSS2, ANXA4, RPS11, RPS27L, S100A3, TMEM258, RPS3, TPT1, HMGN1, ARF4, MAGEB2, MICU2, ORMDL2

Down-regulated or lower (337):
AARS1, ABCD3, ACKR3, ACLY, ACSL4, ACTN1, ADAM9, ADIPOR2, AFAP1, AGPAT5, AHNAK2, AKR1B1, AKR1B10, AKR1C3, ALDH1A1, ALG8, AMIGO2, AMOTL2, ANXA1, ANXA2P2, ANXA3, APP, ARL4C, ARPC3, ASPH,
ATF4, ATOX1, ATP5F1A, ATP5F1B, ATP5F1E, ATP5MC1, ATP5ME, ATP6V0E2, ATRAID, AXL, B4GALT4, BDNF, BICC1, BTF3, CA12, CAMK2N1, CAPN2, CAPZA2, CAV1, CAV2, CCNC, CD151, CD24, CHCHD3, CLNS1A,
CNIH1, COL5A2, COTL1, COX6C, COX7B, COXFA4, CRIM1, CRYZ, CSRP1, CTBP1, CTCFL, CTPS1, CTSL, CYFIP1, CYP24A1, DAZAP1, DDB1, DDX10, DENR, DERA, DHFR, DHX15, DNAAF5, DNAJC12, DOCK4,
DPM1, DPY30, EDF1, EEF1B2, EID1, EIF1AX, EIF1B, EIF3L, EIF4A2, EIF4EBP1, EIF4G2, ELK3, ENO1, ERBIN, EREG, ETFA, FABP5, FAM216A, FAT1, FEZ2, FKBP3, FLNA, FLNB, FN1, FZD2,
G6PD, GALNT10, GCLC, GCLM, GCSHP5, GGCT, GJA1, GLO1, GLS, GNG10, GNG12, GOLPH3, GOT2, GTF2IP1, GTPBP8, H3P6, H4C3, HACD2, HACD3, HDGF, HERC2P9, HIF1A, HIKESHI, HMGA2, HMGB2,
HMGN4, HMOX1, HNRNPA1, HNRNPA1L2, HNRNPA1P10, HNRNPA2B1, HNRNPA3, HNRNPDL, HNRNPH1, HNRNPH2, HNRNPR, HPGD, HPRT1, HSPA1A, HSPA2, ID1, IGFBP4, IGFBP7, IL11, INPP5A, ITGAV, JAG1, JAK1, KCTD3, KLF10,
KPNA2, KRT7, KTN1, LACTB2, LBH, LGR4, LIMCH1, LMCD1, LRRC8D, LSM6, LSM7, LUC7L3, MAD2L1, MAGOHB, MALL, MAP1B, MARS1, MCTS1, ME1, METAP1, MFF, MLLT11, MLPH, MORF4, MRPL58,
MSN, MT1H, MT1HL1, MT1X, MT2A, MTERF3, MTHFD1, MYC, NAA50, NACA4P, NAE1, NAMPT, NAV2, NBPF10, NBPF15, NDUFA1, NDUFB3, NDUFB6, NDUFS8, NEDD4, NEK7, NIP7, NME4, NNMT, NOP53,
NRIP1, NUAK2, NUCKS1, NUCLEOLIN, OAZ1, ORC6, PA2G4, PALLD, PARN, PCDH9, PEA15, PERP, PFKFB3, PFN1, PGD, PGRMC2, PLCXD1, PLK2, PLS3, PMEPA1, POLD2, POLR1G, POLR2I, POLR2L, PON2,
POTEKP, PPA1, PPP1CC, PPP3CA, PRDX4, PRMT1, PRSS23, PSMC1, RAB1B, RACGAP1, RAI14, REPIN1, RFC4, RIN2, RND3, RNF11, RNF167, RPAP3, RPL11, RPL13AP6, RPL14, RPL22, RPL26, RPL28, RPL5,
RPL7, RPS14P3, RPS4Y1, RPS8, RRM1, S100A4, SAE1, SARAF, SAT1, SCD, SEC11A, SEC62, SELENOF, SEPTIN7, SERPINE1, SERPINE2, SH3BGRL, SLC22A3, SLC25A24, SLC3A2, SLC7A11, SLC7A5, SMC3, SMS, SNHG17,
SNRPF, SPATA20, SPDL1, SPOCK1, SPP1, SRP19, SRSF2, SRSF3, SSB, STK39, STRAP, STX8, SUMO2, SYNCRIP, SYPL1, TBCA, TCEAL1, TCEAL4, TCEAL9, TCIM, TDP2, TGFB1I1, TGFBI, THOC7, TIMM8B,
TIPIN, TKT, TMA7, TMEM106C, TMEM123, TMEM126B, TMEM14B, TMSB4X, TNPO1, TNS3, TOMM20, TOP2B, TPM1, TPM2, TRA2B, TRAM1, TRIM16, TRMT112, TTC19, TTF2, TUBA1A, TVP23B, U2AF1, UBE2E1, UBE2V2,
UBP1, UCHL1, UGDH, UNG, USP9X, VIM, WDR11, WDR82, XPOT, YWHAZ, ZMIZ1, ZNF146

Set: decitabine DB01262 human GSE29077 sample 2538
Study: GSE29077
